MAPK7 LJP002 MCF7 24H:BRD-K64857848-001-03-1:10
Homo sapiens, KEA3, L1000FWD kinase drug targets library

Content: genes that change under drugs that target the kinase (L1000)

Genes (458):
ABAT, ABCC4, ABHD2, ABI1, ABLIM1, ACOT7, ACTA2, ADAM28, ADD3, ADH5, ADORA2B, AHCYL1, AHNAK2, AIF1, AKAP12, AKR1B10, AKR1C3, AKT3, ALCAM, ALDH6A1, ALDH7A1, ALDOC, ANKRD11, ANOS1, ANPEP,
ANXA1, APOBEC3B, APOC1, APOC2, AREG, ARG1, ARL3, ARL4A, ARMCX3, ATF1, ATF4, ATP6V0E1, AUTS2, BATF3, BCL6, BID, BOP1, BSCL2, BUD23, CA12, CACNA2D2, CADM1, CALD1, CALM1, CALML5,
CAPN3, CBR1, CCDC92, CCL20, CCN1, CCN3, CCND2, CCNF, CD177, CD24, CD36, CD44, CD9, CDA, CDC42, CDC42EP3, CDC45, CDC5L, CDK14, CDK4, CDKN1C, CEACAM6, CHAC1, CHGB, CIAPIN1,
CKB, CLDN8, CLTA, COBLL1, COG5, COL15A1, COL16A1, COL18A1, COL4A5, COX7A1, CP, CREB1, CREG1, CRISP3, CRYBG1, CST1, CTBP2, CTDSP2, CTSC, CTSG, CXCL13, CXCL14, CYB561, CYB5R2, CYC1,
CYFIP2, CYP1A2, CYP1B1, DAB2, DCUN1D4, DDB2, DDX10, DDX17, DHCR24, DHRS2, DKK3, DLC1, DMBT1, DNAJC6, DOK5, DPYD, DSG1, DSP, DSTN, DUSP2, DUSP5, EEF1D, EFNB2, EGR1, EGR3,
EHD3, EIF4B, EIF4G1, ELN, ENPP2, ENSA, EPAS1, EPB41L2, ESRP1, ETV5, FABP4, FAM3C, FAP, FBXL7, FCER1G, FCGR1BP, FCN1, FDX1, FEZ1, FGF1, FGFR1, FGFR2, FLRT2, FNDC3B, FOCAD,
FOLH1, FOLR1, FOSL1, FOXG1, FRZB, FUT8, FZD7, GABBR2, GAL, GALNT11, GAREM1, GATA3, GBP1, GBP2, GEM, GLS, GLUL, GM2A, GNA11, GNAQ, GOLM1, GOT1, GPM6B, GPRC5A, GRAMD1C,
GSN, H2BC12, H2BC21, HDAC9, HEPH, HLA-C, HLA-DQA1, HNRNPUL1, HOXA10, HSD17B6, HSF1, ID3, IDH2, IFI27, IFI6, IFRD2, IGHA1, IGHM, IGL, IKBKE, IL13RA2, IL6R, IMPA2, IQGAP1, IRAK1,
ISG20, ISLR, ITGA6, ITGAM, ITGB2, ITGB5, JADE2, JAG1, JAK1, JCHAIN, JPT1, KLC1, KLF10, KLF2, KLHL24, KLHL9, KLK2, KLK3, KRT1, KRT10, KRT2, KRT4, KYNU, LAMB1, LAMP1,
LAPTM5, LAT2, LCN2, LGR5, LHFPL6, LHX2, LIMA1, LMO4, LORICRIN, LOX, LRPAP1, LST1, LTF, LY6E, MAFF, MAGEA3, MAGEA6, MAGED1, MAGT1, MANSC1, MAP1A, MARCKS, MBOAT2, MCM2, MCM5,
MEIS1, METRN, MFAP4, MGP, MINDY1, MMP12, MSMO1, MTA1, MTHFD1, MTSS1, MUC1, MUC16, MYBL1, MYH10, MYO1B, MYO5C, NAGK, NBN, NCAM1, NCK1, NDN, NELL2, NGRN, NID1, NLRP2,
NR0B1, NR2F2, NTRK2, NUP210, NXT2, OAT, OBSL1, OGDH, OLFM1, OPHN1, P3H2, P4HB, PADI2, PALLD, PAM, PAPSS1, PAWR, PCCB, PCDH7, PCDH9, PDE4DIP, PDGFA, PDGFD, PDGFRA, PEBP1,
PECAM1, PERP, PFKM, PFKP, PIK3C2B, PIK3R1, PIM1, PLAC8, PLAUR, PLBD1, PLD3, PLIN2, PLK1, PLPP2, PLPP3, PLS3, PNKP, PNMA8A, PNO1, POLE2, POLG2, POU2AF1, PPIC, PPM1A, PPP1CB,
PRAF2, PRDX2, PRIM1, PRKAR1A, PRKCZ, PRRC2C, PSTPIP2, PTCH1, PTGDS, PTHLH, PTPRD, PTPRG, PUF60, PYCR1, QDPR, RAB31, RAD23B, RAMP1, RASSF2, RBPMS, RCBTB1, RCBTB2, REEP5, RHOB, RHOQ,
RNASE2, RPA3, RPL14, RPL27A, RPL37A, RPL38, RPLP2, RPP25, RPS11, RPS4Y1, RRBP1, RRS1, RUFY3, RUNX1T1, RXRA, S100A12, S100A7, S100A9, S100P, SAMSN1, SCD5, SCG5, SCRIB, SDC2, SELENBP1,
SEPTIN11, SEPTIN6, SERPINA3, SERPINA5, SERPINE2, SFRP1, SGPP1, SLC16A4, SLC24A3, SLC25A37, SLC26A2, SLC29A1, SLC2A4RG, SLC38A2, SLC39A4, SLC4A4, SLC52A2, SLC6A8, SLC7A1, SLC7A11, SLC7A5, SLCO1B3, SLCO4A1, SLPI, SNRPE,
SNX2, SOBP, SORD, SOX9, SPARC, SPINK5, SPON2, SRGN, SRPK2, SRPX, STC2, STK26, STXBP1, SUMO3, SUV39H1, SYNE1, SYT1, TBX3, TCF4, TFF3, THBD, THBS2, TIMP3, TIMP4, TKTL1,
TLCD3A, TLE2, TLE4, TM4SF1, TMEM123, TNFAIP2, TNFAIP6, TNFSF10, TOR1A, TPD52, TRIM29, TSPAN13, TSPAN3, TSPAN7, TSPO, TTC3, TUBB2A, TUBB4A, UBE3B, UBE3C, UCHL1, UTP14A, WFDC1, WIPF1, WIPI1,
XIST, XPNPEP1, YEATS2, YWHAE, ZMAT3, ZNF423, ZNF43, ZNF512B
